# SMAD2 (DataSet_04_019)

Organism: Homo sapiens
Source: KnockTF
Method: differential expression after knockdown or knockout of a transcription factor or cofactor; direction is not given

Most changed genes, in the source's order (500):
IGF2, PLS3, MAP3K13, ULK2, AHSG, MTTP, TCF24, VCAN, ALB, KLHL25, SVIL, HLF, COLQ, AGT, TMEM132B, PTPN14, KLK7, CYTH4, SCUBE2, PALM2AKAP2, MEGF11, PRODH2, HTRA3, CADPS2, SCAMP5,
TXNIP, G0S2, NPR1, ERMN, GATM, DLEC1, ZFHX2, ITIH3, MSC, GPC6, MT1X, TPRXL, GABRA2, KRT15, PEG3, BCL11A, PRKCG, GABRB1, GABBR2, TEKT3, GSDMC, TDRD12, PHLDA2, ARRDC4, MYO1A,
MTRNR2L8, TAS2R41, APOA1, PRDM1, DGKG, HPCA, PDE6B, SLC25A48, LRRN2, ADAP2, MMP23B, TLR1, OSCP1, TACC2, PIERCE1, SIK1, SLC2A9, H3C7, VASH2, PSD3, GPR137C, PPP4R4, GNMT, TBC1D26, ADCY2,
EGR2, KLHL10, KCNK15, GIMAP6, DOCK5, SLC9A7, TECTA, CNTNAP4, C17orf107, OR10S1, HNF4A, ATP8B1, RNF125, CELF6, KRT2, PLXNA2, RSPH4A, WNK3, EPS8L3, GUSBP3, TMEM59L, AFAP1L1, TMIE, HHIPL2, ANKRD44,
TRIM9, GPR50, MARVELD3, TRIM55, HS3ST3A1, PCYT1B, ZNF658B, CDHR2, FGG, PRUNE2, SASH3, FMOD, ANKRD31, DDO, HSPA1B, FAM194C, CLCN1, DBIL5P, TMC1, SCML1, C5orf47, KRT25, FPR3, GLB1L3, HSPA1A,
NID2, PRPH2, SLC5A10, PLB1, CARMIL3, KLF10, ANGPTL4, FZD3, LHX3, ETV7, FCGR3A, CHAC1, TULP2, ALDH3B1, LTF, TSPAN10, CDC42EP2, CEACAM1, TKTL2, XIRP2, MYOZ3, PLEKHG5, ZFP28, LAIR1, FOXD4,
KLRK1, PCDHGA1, LOC284788, RAET1K, MCF2, OR7C1, HBQ1, CXCL3, GCNT1, PGM1, COL5A1, FCER1G, BEND2, SPNS3, DLGAP2, COL5A2, PLCXD2, ATF3, GATA3, PPP1R3C, CIDEB, LOC100132215, C1orf53, DNAAF19, CDK15,
F2RL2, EBF1, PCDHGA11, CASP4, MAP1LC3A, ZNF775, SH3BP4, CYP11A1, TRIM63, RPPH1, GARIN5A, PLSCR2, IRAG1, CMKLR1, NICOL1, CSGALNACT1, ADCY9, NR5A2, ASB15, DDIT4, H1-0, RRAGD, CPE, SATB1, PLA2G2C,
GRHL3, A1BG, C10orf95, CDKL5, CR2, PFKFB1, RTKN2, AGBL2, MESP2, IFFO1, HHAT, CREB3L3, LAMB4, CYP26A1, FGL1, CHRNE, NRXN2, TANC1, CFHR3, CHRNB4, OGFRL1, TAF1L, CD93, DNAAF11, PRAM1,
NKD1, SOX13, CMTM7, PTPRN2, CABP1, HS6ST2, TRPC2, NLRP10, ATL1, CYTIP, APOA2, TJP3, NPDC1, SPATA2L, FBXO15, KLHDC1, CCDC81, SLFN13, RNASE6, SLC7A5P1, SYCE1L, EMILIN1, CMTM1, HKDC1, MLC1,
TP53TG3B, VLDLR, LINC02897, FSD1, SAMD13, PIH1D2, CXCL1, SPATA31H1, PDE4C, PLEKHG6, GATA4, FREM1, ALKBH7, HDAC4, MMRN2, SDF2L1, TNFRSF9, PDZD4, CMYA5, ZNF628, SCAND1, DPPA4, LARGE1, MORN3, SLC16A3,
TUBB1, CALCRL, MYH7B, NXPH1, KRT13, CLVS1, OR2C3, CNGA1, ANTKMT, CATSPER1, GLOD5, NDUFS7, PCDHGB3, LAT2, ISG15, BRSK2, ELAC1, DNAH7, UBL4B, MAGEB3, JUN, ART3, SH2D6, LILRA2, SLC12A8,
PKHD1L1, NPC1L1, EFNB3, PLA2G2D, AOX1, GALNT13, F2RL1, TM4SF1, TM6SF2, FASN, CLDN4, CCDC17, RTN4R, H4C2, CFB, DUSP8, CLEC18A, F12, ITGAL, UGT1A9, DSCR10, ZNF425, PRR7, CHST15, LOC100129138,
APOC2, FSTL5, TINAGL1, MFAP3L, DUOX1, CRIM1, MX1, GTF2IRD2, TMEM169, LGALS13, MPIG6B, C5AR1, JDP2, TMEM105, DNAI7, MME, ADAMTS13, NHLH1, H1-4, DLX1, NR4A3, FLRT1, RNF112, SMO, FAIM2,
ADAMTS17, KCNJ16, GOLGA7B, FCGR3B, FAM90A1, RTN4RL1, ADRA2B, NME3, KCNAB1, CDK20, FBRSL1, COL25A1, SLC25A45, CCDC110, FBXO43, ZMAT1, ITGA3, ACVR2A, NR1D1, ARHGAP44, COL1A2, UBTD1, ZNRF3, ZFP57, TWIST1,
IL18RAP, GLB1L, SLC9A2, SPAG6, ZFR2, FAM138D, SULT2B1, EPHB2, EDA, PLIN4, OCLN, INPP1, ARTN, ABCA6, RGPD8, TRDN, P2RY4, SHD, SLC22A15, PECAM1, MAP2, GNAT2, TRIM60, BHLHA15, KIF19,
ATAD3C, KRCC1, HSD11B2, AP1M2, VEPH1, RGS3, KLHDC7B, TNS4, CALCA, ATP8A2, LOC100379224, FMN1, JAG2, SCN4A, PCOLCE2, ULK4, MIB2, GDAP1L1, KLRF1, SLCO4A1, KLHL17, CD79A, SPDYA, TREML2, HTR1D,
TMSB15B, INCA1, RDH5, PHKG1, TMTC1, GPD1, KCNA6, EN1, MZT2B, MAPK8IP2, LAMA3, DSP, FNDC11, USP6, RDH12, PDE1C, IL17D, NBEA, HSPB7, LCA5L, FAM174C, DLX2, PDE2A, CASKIN1, F10,
AREG, OSCAR, STX1B, ADAM8, HSD11B1, ANKRD20A2P, PPIL6, RAB3A, N4BP2L1, CD70, POLN, ESR1, KISS1R, PRKCE, TBC1D10C, CDKL3, SYP, CDKL1, SESN2, COPZ2, ASAH2, HSPA12A, IRGM, SERPINE1, NDUFB7,
TSPAN9, ZNF568, TRAK2, APLNR, NTHL1, TMUB1, SNAI1, SLAMF7, SNX15, F8, GAS2L1, DOCK3, SLC5A4, KLF8, CDH23, HRH2, HSD17B3, GATA6, ZSWIM5, GDF9, ANKDD1A, SLC26A9, GPC5, KANK3, SEMA6B
